Set: BA-46-AB67_0.01uM
Species: Homo sapiens
Database: Harmonizome dataset NIBR DRUG-seq U2OS MoA Box Gene Expression Profiles
Description: Dose=0.01uM, Zantac, Histamine H2 Receptor Antagonists targeting HRH2 (Novartis, 3001055)
Link: https://pubchem.ncbi.nlm.nih.gov/compound/3001055
Set type: drug perturbation
Association: gene-drug perturbation associations by differential expression of gene following drug perturbation
Measurement: gene expression by RNA-seq

Increased expression (13):
MYL6 KRT18 SF3B6 POLR2L RPL36A-HNRNPH2 ELOB FAU SSR4 SNRPD2 KLRC3 WDR5 RPLP0 IFI27L2

Decreased expression (84):
DPYSL3, SF3A2, QPRT, TMEM120B, TRIM44, IQSEC1, XPC, HMGN4, C19orf12, SAMHD1, PCGF2, LUC7L, DAPK3, PHKG2, HBP1, TMEM268, PHF13, TK2, SEPTIN9, FUBP1, ATP6V1D, ALDH18A1, FOXRED2, KIF23, GPAT4,
PHETA2, IFT122, GPT2, ST3GAL1, PTPRG, MPDU1, CYFIP2, NR3C1, WBP11, ZNF609, STK40, NDC80, PRPF40A, TERF2, SLIRP, PGAM4, PPP1CB, SYNGR3, IGF2R, ARRB2, CDAN1, HNRNPC, DDX60L, GUSB, MRAS,
OSMR, IRF2BPL, TBP, STAT3, CYTL1, PCBP1, FOXO6, TUSC3, BET1, KANSL3, MRPL35, ZNF789, DNASE1L1, EZR, SHMT2, STRADA, CXCL14, JPT1, HLA-B, EXOSC6, EXOC7, SLC12A7, NCK2, CLU, CXXC1,
MAPK8IP1, RAD54L, PDLIM1, HNRNPUL1, KHDC1, CUL7, APH1A, ATP1B1, MZT1
